Gene list: Pten Redistributing Polymerase Occupancy GSE124658 1
Species: Homo sapiens
Database: Enrichr library RNAseq Automatic GEO Signatures Human
Study: GSE124658
Set type: genes differentially expressed between conditions of a GEO RNA-seq study

Up-regulated or higher (250):
NECTIN2 IL20RA AGPAT3 AMFR SPINT1 CSDE1 F11R PTGFRN TUBD1 ACP1 ACSS3 PCDHA3 GSE1 TFF3 AIF1L SEC23B TOB1 TPD52L1 NME2 DSP CYP4F22 IDH2 VMP1 PCDH1 PLEKHF2
SPMAP2 CPNE3 ICA1 SMARCE1 DYNLL2 PPM1D MPP7 SYK TOM1L1 DSCAM EEF1A2 INTS2 ANOS1 MBTPS1 KIF16B CDH1 COX6A1 PREX1 BRIP1 TMED3 COX6C CXXC5 BPTF RET TBL1X
PTPMT1 SPPL2A MANSC1 EMP2 SERTAD4 NECAB1 ZG16B CKMT1A APPBP2 CLDN4 DENND2D CAMSAP3 TRIM33 SHTN1 ZNRF1 MREG SMARCD2 KRT8 STK26 USP32 TPD52 SEL1L3 ARHGEF5 LAD1 MTMR4
GRHL1 RBM47 PEBP1 EPPK1 PSD4 CDC50B SUPT4H1 PATJ KRT19 LDAH TLK2 SPTBN2 PPP1R26 TC2N HIPK1 DHRS2 GALNT6 NHERF1 MED13 RNF152 ABAT AACS ECHS1 CKMT1B PIGS
BRI3BP CLTC EEIG1 RPL9P8 BCAS2 PGAP6 NHERF2 THOC7 KCNK1 SLC25A6 METRN CDS1 H3-3B SACK1H PTRH2 FA2H RPS6KB1 CASKIN2 PARD6B MYO5B TRIM37 PTPN6 LRRC37A16P SMARCA2 GSC
TEX2 GATA3 HID1 MTARC1 BCAS3 NUP210 THSD4 AKAP1 LRATD2 SYDE2 GINS2 PACSIN1 LDOC1 DCPH1 RPLP0 PSMD6 TRAPPC2L SNX10 MSX2 NEBL TMT1A CD24 ITPR3 FAAH HLA-DRB1
TBC1D30 STARD10 APRT ESRP2 PNPO KIF21A MYB SLC25A39 HIP1R PRMT6 RGL2 PLCH1 MAP3K1 ROR2 DNAJC22 TMEM64 SPINT2 TSEN54 AMZ2 VAV3 NCOA3 EPCAM ERP29 CDKN1A LMX1B
TDRD5 TSC22D3 OS9 FZD6 MCCC2 MYH14 SULF2 TENT5C GREB1 VAMP8 DUXAP9 MID2 ADIPOR1 C6orf141 EEIG2 SKIC8 AP1M2 PAK1 MACROH2A2 XBP1 CA12 KLHL36 PGLYRP2 TSPAN13 OVOL1
RPS17 HEATR6 PSMC5 TMEM184A MSI2 TPBG MYL12B KYNU BCL11B GRHL2 MAL2 SLC44A1 SLC38A1 DBNDD1 ABCA2 SLC37A1 LRIG1 RASEF GGCT BSPRY B3GNT3 JUP CEP15 SYNGR2 MBNL3
CRABP1 LLGL2 HLA-DRB5 MAP7 CCDC47 LITAF SORT1 FOXO6 PLEKHA6 GLUL LSR CDK18 KCNS3 LGALS8 FTSJ3 NECTIN1 CCND1 ABLIM1 IFITM2 CYB561 PRXL2A DDR1 COL9A3 PPP1R13B TKFC

Down-regulated or lower (250):
SLC39A14, FBN1, XAF1, MX1, RAB27B, CTSL, COL4A2, ENG, CALD1, PRSS23, S100A6, TUBB3, FGFRL1, PLA2G4A, FERMT2, ITGA6, SHB, GSTP1, TLN1, PRRX2, GNG11, H2BC3, ADAMTSL1, NT5E, CAVIN1,
FSCN1, FXYD5, MICALL1, CUL4B, HERC6, CHST2, IFIT1, MYPN, SAMHD1, SIX1, CYBRD1, WLS, PHLDB2, STAT1, SPON2, TMEM158, MSC, TPM2, LHFPL2, ID3, PLPP4, KCNK3, CD109, COL3A1, CPXM1,
ANTXR2, ISG15, FRMD6, ALPK2, THY1, ADAM19, RAB32, TRIP6, ETS1, SHC1, COL5A2, OSMR, LAMC1, ITGB1, SUSD5, SYDE1, SERPINE2, NFIX, VIM, DNAJB4, EPHA2, ELL2, MET, QKI, EPAS1,
IGF2BP2, FTL, FBLN2, ABC7-42404400C24.1, SERPINE1, TNC, PDE1C, TUBA1A, GPX4, NAV1, BMP2K, COL1A1, PRDM8, TBX18, UAP1, TBC1D2, MVP, MSN, GYPC, GPX1, PGF, NXN, TIMP2, SNAI2, CDCP1,
MMP14, RRBP1, CXCL5, CTSB, TWIST2, CCDC88A, PEG10, SGK1, BCAR3, HELZ2, PLS3, ARHGAP23, GFPT2, CHST3, APOL6, ARHGAP29, CCN2, PRKCA, VCAN, CAV1, IFIT5, LOXL2, KDELR1, CSPG4, NKX6-1,
CAMK4, TENT5A, TLE4, DTX3L, RIN2, RSPO2, IFIT3, OASL, DDR2, GJA1, PDLIM5, THBS2, DPYSL2, COTL1, ANPEP, C1GALT1, ITGA5, SPARC, NR3C1, GBP1, TGM2, ARHGEF2, PYGL, ISYNA1, LY6K,
EHD2, NID1, EGFR, FN1, ZYX, SLC25A37, EVC, UCHL1, TENM2, GPC6, ID1, MAP7D3, IL31RA, PDE4B, TM4SF18, PLAU, EXT1, CDKN2A, H4C13, OXTR, SNED1, IGFBP3, RAI14, TRPC4, MFAP2,
CHRDL1, DOCK11, RIGI, COL1A2, DAPK1, ADAM12, COL4A1, PRUNE2, CLMP, IFITM1, CAMK2D, ANK1, IFI44, CEP170, CAV2, SAMD9, STAT3, BNC2, NNMT, ENO1, IPO5, TGFBI, ABL2, ADAMTS2, DAB2,
BASP1, TNS3, ANXA1, HMOX1, PTGFR, SPART, LAMB1, RBFOX2, SAMD9L, MTAP, POLR1E, TMBIM1, ASXL1, PLIN2, CD248, HERC5, CSF1, ERRFI1, HTR1B, ADAM9, LTBP2, AXL, CAPN2, EMP3, LMO4,
FGF2, PITX1, NIBAN1, CDC42EP3, COL15A1, BMAL2, NRP2, ZNF532, AC013461.1, SFRP1, IFI44L, ITGA3, AHR, S1PR1, FSTL1, OPTN, ZEB1, NAMPT, SMARCA1, CNN3, CACNA1C, GAS1, CXCL1, COL6A1, FADS2
